# Saquinavir_A-172

Organism: Homo sapiens
Source: Harmonizome dataset Tahoe Therapeutics Tahoe 100M Perturbation Atlas
Set type: drug perturbation
Association: gene-drug perturbation associations by differential expression of gene following drug perturbation
Measurement: gene expression by RNA-seq

Saquinavir perturbation in A-172 cell line (Tahoe Therapeutics)

Increased expression (100):
- MT2A (metallothionein 2A)
- DCBLD2 (discoidin, CUB and LCCL domain containing 2)
- CD44 (CD44 molecule (IN blood group))
- VIM (vimentin)
- KCNMA1 (potassium calcium-activated channel subfamily M alpha 1)
- PALM2AKAP2 (PALM2 and AKAP2 fusion)
- PRELID2 (PRELI domain containing 2)
- RHOBTB3 (Rho related BTB domain containing 3)
- VCL (vinculin)
- LDHA (lactate dehydrogenase A)
- FNDC3B (fibronectin type III domain containing 3B)
- FBXL7 (F-box and leucine rich repeat protein 7)
- HDAC9 (histone deacetylase 9)
- GLIS3 (GLIS family zinc finger 3)
- ERBIN (erbb2 interacting protein)
- EFNA5 (ephrin A5)
- PLOD2 (procollagen-lysine,2-oxoglutarate 5-dioxygenase 2)
- NAV2 (neuron navigator 2)
- DOCK5 (dedicator of cytokinesis 5)
- EXT1 (exostosin glycosyltransferase 1)
- GBE1 (1,4-alpha-glucan branching enzyme 1)
- HSPA5 (heat shock protein family A (Hsp70) member 5)
- EGFR (epidermal growth factor receptor)
- DST (dystonin)
- CRIM1 (cysteine rich transmembrane BMP regulator 1)
- STC1 (stanniocalcin 1)
- MDM2 (MDM2 proto-oncogene)
- BNIP3L (BCL2 interacting protein 3 like)
- NEK7 (NIMA related kinase 7)
- SMYD3 (SET and MYND domain containing 3)
- CALR (calreticulin)
- STAT1 (signal transducer and activator of transcription 1)
- ASPH (aspartate beta-hydroxylase)
- CALM1 (calmodulin 1)
- RASA2 (RAS p21 protein activator 2)
- ATXN1 (ataxin 1)
- PTK2 (protein tyrosine kinase 2)
- PTPN12 (protein tyrosine phosphatase non-receptor type 12)
- MB21D2 (Mab-21 domain containing 2)
- CDH13 (cadherin 13)
- ARL6IP1 (ARL6 interacting reticulophagy regulator 1)
- RPS3 (ribosomal protein S3)
- NHS (NHS actin remodeling regulator)
- RASAL2 (RAS protein activator like 2)
- TPT1 (tumor protein, translationally-controlled 1)
- RUNX1 (RUNX family transcription factor 1)
- SPTBN1 (spectrin beta, non-erythrocytic 1)
- CDC42BPA (CDC42 binding protein kinase alpha)
- FLNB (filamin B)
- NAP1L1 (nucleosome assembly protein 1 like 1)
- ARHGEF10 (Rho guanine nucleotide exchange factor 10)
- BACE2 (beta-secretase 2)
- PTPN14 (protein tyrosine phosphatase non-receptor type 14)
- PDLIM5 (PDZ and LIM domain 5)
- EHBP1 (EH domain binding protein 1)
- HNRNPH1 (heterogeneous nuclear ribonucleoprotein H1)
- ABL2 (ABL proto-oncogene 2, non-receptor tyrosine kinase)
- ZFAND3 (zinc finger AN1-type containing 3)
- PBX3 (PBX homeobox 3)
- IFI6 (interferon alpha inducible protein 6)
- DNMBP (dynamin binding protein)
- IRF2BP2 (interferon regulatory factor 2 binding protein 2)
- SP100 (SP100 nuclear body protein)
- HIVEP3 (HIVEP zinc finger 3)
- SMURF2 (SMAD specific E3 ubiquitin protein ligase 2)
- SVIL (supervillin)
- PSD3 (pleckstrin and Sec7 domain containing 3)
- INTS6 (integrator complex subunit 6)
- ZEB1 (zinc finger E-box binding homeobox 1)
- PARD3 (par-3 family cell polarity regulator)
- HS3ST3A1 (heparan sulfate-glucosamine 3-sulfotransferase 3A1)
- HIVEP2 (HIVEP zinc finger 2)
- LPP (LIM domain containing preferred translocation partner in lipoma)
- RABGAP1L (RAB GTPase activating protein 1 like)
- EIF4G2 (eukaryotic translation initiation factor 4 gamma 2)
- NAV1 (neuron navigator 1)
- AGAP1 (ArfGAP with GTPase domain, ankyrin repeat and PH domain 1)
- CSNK1A1 (casein kinase 1 alpha 1)
- KLF6 (KLF transcription factor 6)
- TRPC1 (transient receptor potential cation channel subfamily C member 1)
- RRM2 (ribonucleotide reductase regulatory subunit M2)
- PARP14 (poly(ADP-ribose) polymerase family member 14)
- SMAD3 (SMAD family member 3)
- MIB1 (MIB E3 ubiquitin protein ligase 1)
- TGFBR1 (transforming growth factor beta receptor 1)
- MBNL2 (muscleblind like splicing regulator 2)
- TOP2A (DNA topoisomerase II alpha)
- MYO9A (myosin IXA)
- SBF2 (SET binding factor 2)
- RABGEF1 (RAB guanine nucleotide exchange factor 1)
- CDK13 (cyclin dependent kinase 13)
- FER (FER tyrosine kinase)
- SIPA1L3 (signal induced proliferation associated 1 like 3)
- APP (amyloid beta precursor protein)
- DCAF6 (DDB1 and CUL4 associated factor 6)
- MYOF (myoferlin)
- SLC4A7 (solute carrier family 4 member 7)
- DPYSL2 (dihydropyrimidinase like 2)
- JMJD1C (jumonji domain containing 1C)
- DUSP6 (dual specificity phosphatase 6)

Decreased expression (100):
IGFBP3, AKAP12, GAPDH, IFIT2, FN1, SPARC, ABI3BP, SUCNR1, MAP1B, POTEF, TMSB10, PDIA3, S100A10, KCNQ5, P4HB, COL1A2, SLC38A1, COL5A1, ZC3HAV1, SCD, RSAD2, DLG1, DIRAS3, ADAMTS6, ZFP36L1,
THBS2, CSTB, SERPINE1, COL8A1, KRT81, GARS1, P4HA1, IFIT3, LRRC17, IL7R, LMNA, GOLGA4, COL1A1, SPDL1, CD99, ITGA5, FOSL1, MRPS6, CANX, MEIS2, PPIB, COL6A1, LAMB1, TAX1BP1, MSI2,
TPM4, DCLK2, COL5A2, SORBS2, LY6E, COL3A1, TAGLN2, ZMYND8, TUBB, SEMA5A, GOLGB1, CCND1, RPL35A, LOC112694756, CALM2, HLA-B, ANKRD11, HSPB1, OASL, FLT1, IGFBP6, P4HA2, LOX, RRBP1, HLA-C,
SAMD9, CDC42EP3, LOXL2, BHLHE40, KIF5B, PTMA, PRSS23, PLAT, TUBB4B, WARS1, MX2, MAP1LC3B, SH3KBP1, DDX60, TPM1, S100A9, TGFB1, TENT5A, GLG1, B4GALT5, HSPA9, CALU, ACTG1, ADM, PODXL
